Organism: Homo sapiens
Source: Enrichr library LINCS L1000 Chem Pert
Set type: genes differentially expressed after treatment with a drug or compound
Resource: https://clue.io/

Up-regulated or higher (145):
- AAK1 (AP2 associated kinase 1)
- AASS (aminoadipate-semialdehyde synthase)
- ABR (ABR activator of RhoGEF and GTPase)
- ADH5 (alcohol dehydrogenase 5 (class III), chi polypeptide)
- AFF1 (ALF transcription elongation factor 1)
- ALDH7A1 (aldehyde dehydrogenase 7 family member A1)
- ALG8 (ALG8 alpha-1,3-glucosyltransferase)
- APMAP (adipocyte plasma membrane associated protein)
- APOC1 (apolipoprotein C1)
- ARFGAP1 (ARF GTPase activating protein 1)
- ARHGEF18 (Rho/Rac guanine nucleotide exchange factor 18)
- ARSD (arylsulfatase D)
- ASRGL1 (asparaginase and isoaspartyl peptidase 1)
- ATF1 (activating transcription factor 1)
- ATP1B1 (ATPase Na+/K+ transporting subunit beta 1)
- ATP2A3 (ATPase sarcoplasmic/endoplasmic reticulum Ca2+ transporting 3)
- ATP6V0A1 (ATPase H+ transporting V0 subunit a1)
- ATXN2L (ataxin 2 like)
- BAHCC1 (BAH domain and coiled-coil containing 1)
- BEX4 (brain expressed X-linked 4)
- C2CD5 (C2 calcium dependent domain containing 5)
- C5 (complement C5)
- CAPG (capping actin protein, gelsolin like)
- CCKAR (cholecystokinin A receptor)
- CCND2 (cyclin D2)
- CD80 (CD80 molecule)
- CDC14B (cell division cycle 14B)
- CDC40 (cell division cycle 40)
- CDH3 (cadherin 3)
- CDHR1 (cadherin related family member 1)
- CEP104 (centrosomal protein 104)
- CLIP1 (CAP-Gly domain containing linker protein 1)
- CMAS (cytidine monophosphate N-acetylneuraminic acid synthetase)
- COPS8 (COP9 signalosome subunit 8)
- CPD (carboxypeptidase D)
- CRBN (cereblon)
- CSK (C-terminal Src kinase)
- CXCR5 (C-X-C motif chemokine receptor 5)
- DICER1 (dicer 1, ribonuclease III)
- DKK3 (dickkopf Wnt signaling pathway inhibitor 3)
- DNAH6 (dynein axonemal heavy chain 6)
- DNMT1 (DNA methyltransferase 1)
- DNTTIP2 (deoxynucleotidyltransferase terminal interacting protein 2)
- DTX2 (deltex E3 ubiquitin ligase 2)
- EIF4B (eukaryotic translation initiation factor 4B)
- ENDOU (endonuclease, poly(U) specific)
- ENPP1 (ectonucleotide pyrophosphatase/phosphodiesterase 1)
- ENTREP3 (endosomal transmembrane epsin interactor 3)
- ETS1 (ETS proto-oncogene 1, transcription factor)
- EXOSC4 (exosome component 4)
- FAM149B1 (family with sequence similarity 149 member B1)
- FASTKD5 (FASTK mitochondrial RNA regulator 5)
- FBXO7 (F-box protein 7)
- FSD1 (fibronectin type III and SPRY domain containing 1)
- GCLC (glutamate-cysteine ligase catalytic subunit)
- GRIK1 (glutamate ionotropic receptor kainate type subunit 1)
- GYS1 (glycogen synthase 1)
- H2BC8 (H2B clustered histone 8)
- HDC (histidine decarboxylase)
- HIC2 (HIC ZBTB transcriptional repressor 2)
- HLA-DRA (major histocompatibility complex, class II, DR alpha)
- HOMER2 (homer scaffold protein 2)
- HSPH1 (heat shock protein family H (Hsp110) member 1)
- HUNK (hormonally up-regulated Neu-associated kinase)
- HUS1 (HUS1 checkpoint clamp component)
- IDH3A (isocitrate dehydrogenase (NAD(+)) 3 catalytic subunit alpha)
- IFT122 (intraflagellar transport 122)
- IGHM (immunoglobulin heavy constant mu)
- IL17RC (interleukin 17 receptor C)
- IL22RA1 (interleukin 22 receptor subunit alpha 1)
- IL27RA (interleukin 27 receptor subunit alpha)
- INO80B (INO80 complex subunit B)
- IPPK (inositol-pentakisphosphate 2-kinase)
- IQCH (IQ motif containing H)
- JMJD7 (jumonji domain containing 7)
- KCNK5 (potassium two pore domain channel subfamily K member 5)
- KCNMA1 (potassium calcium-activated channel subfamily M alpha 1)
- KDM4A (lysine demethylase 4A)
- KIAA0894
- KLHL27 (kelch like family member 27)
- LAMP2 (lysosome associated membrane protein 2)
- LDLRAP1 (low density lipoprotein receptor adaptor protein 1)
- LIN7A (lin-7 cell polarity scaffold A)
- MAP7 (microtubule associated protein 7)
- MAPK1IP1L (mitogen-activated protein kinase 1 interacting protein 1 like)
- MARS1 (methionyl-tRNA synthetase 1)
- MLEC (malectin)
- MPP3 (MAGUK p55 scaffold protein 3)
- MPZL1 (myelin protein zero like 1)
- MSX1 (msh homeobox 1)
- MYCBP2 (MYC binding protein 2)
- NOX4 (NADPH oxidase 4)
- NPDC1 (neural proliferation, differentiation and control 1)
- NPEPL1 (aminopeptidase like 1)
- NPHP4 (nephrocystin 4)
- NR0B1 (nuclear receptor subfamily 0 group B member 1)
- NR0B2 (nuclear receptor subfamily 0 group B member 2)
- NR3C1 (nuclear receptor subfamily 3 group C member 1)
- NUDT9 (nudix hydrolase 9)
- OR10J1 (olfactory receptor family 10 subfamily J member 1)
- P2RY14 (purinergic receptor P2Y14)
- P2RY2 (purinergic receptor P2Y2)
- PATJ (PATJ crumbs cell polarity complex component)
- PGAM1 (phosphoglycerate mutase 1)
- PHKA1 (phosphorylase kinase regulatory subunit alpha 1)
- PLA2G2E (phospholipase A2 group IIE)
- PPFIBP1 (PPFIB scaffold protein 1)
- PPFIBP2 (PPFIB scaffold protein 2)
- PPIA (peptidylprolyl isomerase A)
- PPP1R14B (protein phosphatase 1 regulatory inhibitor subunit 14B)
- PRX (periaxin)
- PSMD10 (proteasome 26S subunit, non-ATPase 10)
- PSORS1C2 (psoriasis susceptibility 1 candidate 2)
- PTHLH (parathyroid hormone like hormone)
- PTPRC (protein tyrosine phosphatase receptor type C)
- PTPRO (protein tyrosine phosphatase receptor type O)
- RACGAP1 (Rac GTPase activating protein 1)
- RBCK1 (RANBP2-type and C3HC4-type zinc finger containing 1)
- REEP4 (receptor accessory protein 4)
- RFX1 (regulatory factor X1)
- RPA1 (replication protein A1)
- RPA2 (replication protein A2)
- RREB1 (ras responsive element binding protein 1)
- SFRP1 (secreted frizzled related protein 1)
- SLC25A13 (solute carrier family 25 member 13)
- SLC27A3 (solute carrier family 27 member 3)
- SYDE1 (synapse defective Rho GTPase activating protein 1)
- TALDO1 (transaldolase 1)
- TANC2 (tetratricopeptide repeat, ankyrin repeat and coiled-coil containing 2)
- TANK (TRAF family member associated NFKB activator)
- TBC1D1 (TBC1 domain family member 1)
- TDRD3 (tudor domain containing 3)
- TJAP1 (tight junction associated protein 1)
- TLL2 (tolloid like 2)
- TSKU (tsukushi, small leucine rich proteoglycan)
- TXNRD1 (thioredoxin reductase 1)
- UBR7 (ubiquitin protein ligase E3 component n-recognin 7)
- USP15 (ubiquitin specific peptidase 15)
- VAMP2 (vesicle associated membrane protein 2)
- WASHC4 (WASH complex subunit 4)
- WNT7A (Wnt family member 7A)
- XK (X-linked Kx blood group antigen, Kell and VPS13A binding protein)
- XPNPEP2 (X-prolyl aminopeptidase 2)
- YME1L1 (YME1 like 1 ATPase)
- ZNF148 (zinc finger protein 148)

Down-regulated or lower (75):
- HMGCS1 (3-hydroxy-3-methylglutaryl-CoA synthase 1)
- CNNM3 (cyclin and CBS domain divalent metal cation transport mediator 3)
- EIF1B (eukaryotic translation initiation factor 1B)
- ARFRP1 (ARF related protein 1)
- CTNS (cystinosin, lysosomal cystine transporter)
- AMBN (ameloblastin)
- NELFB (negative elongation factor complex member B)
- ATXN7L1 (ataxin 7 like 1)
- ITGB5 (integrin subunit beta 5)
- HROB (homologous recombination factor with OB-fold)
- HCN2 (hyperpolarization activated cyclic nucleotide gated potassium and sodium channel 2)
- ADGRB3 (adhesion G protein-coupled receptor B3)
- ZNF821 (zinc finger protein 821)
- ABHD2 (abhydrolase domain containing 2, acylglycerol lipase)
- COL5A1 (collagen type V alpha 1 chain)
- AFF3 (ALF transcription elongation factor 3)
- NRF1 (nuclear respiratory factor 1)
- KLF3-AS1 (KLF3 antisense RNA 1)
- SCP2 (sterol carrier protein 2)
- CD4 (CD4 molecule)
- RPN1 (ribophorin I)
- SMNDC1 (survival motor neuron domain containing 1)
- EGFR (epidermal growth factor receptor)
- FPGS (folylpolyglutamate synthase)
- MYL9 (myosin light chain 9)
- QTGAL (queuosine-tRNA galactosyltransferase)
- SMARCC1 (SWI/SNF related BAF chromatin remodeling complex subunit C1)
- DAXX (death domain associated protein)
- CLTB (clathrin light chain B)
- STAT5B (signal transducer and activator of transcription 5B)
- FAM215A (family with sequence similarity 215 member A)
- DFFB (DNA fragmentation factor subunit beta)
- GPATCH3 (G-patch domain containing 3)
- GATA3 (GATA binding protein 3)
- AOPEP (aminopeptidase O (putative))
- CSNK2A1 (casein kinase 2 alpha 1)
- DEPDC5 (DEP domain containing 5, GATOR1 subcomplex subunit)
- COBLL1 (cordon-bleu WH2 repeat protein like 1)
- GRN (granulin precursor)
- ADCY2 (adenylate cyclase 2)
- ATP5MJ (ATP synthase membrane subunit j)
- AK2 (adenylate kinase 2)
- TFDP1 (transcription factor Dp-1)
- DHRS2 (dehydrogenase/reductase 2)
- CDKL5 (cyclin dependent kinase like 5)
- TSR3 (TSR3 ribosome maturation factor)
- CCNF (cyclin F)
- RXYLT1 (ribitol xylosyltransferase 1)
- GTPBP4 (GTP binding protein 4)
- OXCT1 (3-oxoacid CoA-transferase 1)
- TNFRSF4 (TNF receptor superfamily member 4)
- CST5 (cystatin D)
- ADCK2 (aarF domain containing kinase 2)
- ZNF862 (zinc finger protein 862)
- ASB1 (ankyrin repeat and SOCS box containing 1)
- COL4A6 (collagen type IV alpha 6 chain)
- CYB5R4 (cytochrome b5 reductase 4)
- CSNK1A1 (casein kinase 1 alpha 1)
- PYGL (glycogen phosphorylase L)
- BABAM2 (BRISC and BRCA1 A complex member 2)
- CD68 (CD68 molecule)
- BOP1 (BOP1 ribosomal biogenesis factor)
- FCAR (Fc alpha receptor)
- HEBP2 (heme binding protein 2)
- ADRB3 (adrenoceptor beta 3)
- CACNA1I (calcium voltage-gated channel subunit alpha1 I)
- CNIH1 (cornichon family member 1)
- CEP83 (centrosomal protein 83)
- BTN3A1 (butyrophilin subfamily 3 member A1)
- CD6 (CD6 molecule)
- CDH10 (cadherin 10)
- CD47 (CD47 molecule)
- ILK (integrin linked kinase)
- SMIM8 (small integral membrane protein 8)
- CASP6 (caspase 6)

Gene set: CPC006 THP1 6H-BRD-K28907958-11.1
